Organism: Homo sapiens
Source: Harmonizome dataset Tahoe Therapeutics Tahoe 100M Perturbation Atlas
Set type: drug perturbation
Association: gene-drug perturbation associations by differential expression of gene following drug perturbation
Measurement: gene expression by RNA-seq

Increased expression (100):
- HSP90AA1 (heat shock protein 90 alpha family class A member 1)
- UBC (ubiquitin C)
- NDRG1 (N-myc downstream regulated 1)
- ABL2 (ABL proto-oncogene 2, non-receptor tyrosine kinase)
- ZSWIM6 (zinc finger SWIM-type containing 6)
- HSPA1A (heat shock protein family A (Hsp70) member 1A)
- PRRC2C (proline rich coiled-coil 2C)
- HSPD1 (heat shock protein family D (Hsp60) member 1)
- GBE1 (1,4-alpha-glucan branching enzyme 1)
- PSMD14 (proteasome 26S subunit, non-ATPase 14)
- PTK2 (protein tyrosine kinase 2)
- GRB10 (growth factor receptor bound protein 10)
- RASAL2 (RAS protein activator like 2)
- PSME4 (proteasome activator subunit 4)
- UBR3 (ubiquitin protein ligase E3 component n-recognin 3)
- RB1CC1 (RB1 inducible coiled-coil 1)
- PPP1R15A (protein phosphatase 1 regulatory subunit 15A)
- HIVEP2 (HIVEP zinc finger 2)
- CRIM1 (cysteine rich transmembrane BMP regulator 1)
- TRIO (trio Rho guanine nucleotide exchange factor)
- KCNMA1 (potassium calcium-activated channel subfamily M alpha 1)
- RICTOR (RPTOR independent companion of MTOR complex 2)
- GOLGA4 (golgin A4)
- FAT1 (FAT atypical cadherin 1)
- HSPA1B (heat shock protein family A (Hsp70) member 1B)
- DST (dystonin)
- FAM219A (family with sequence similarity 219 member A)
- SLMAP (sarcolemma associated protein)
- CD109 (CD109 molecule)
- TPM3 (tropomyosin 3)
- HELZ (helicase with zinc finger)
- DENND5B (DENN domain containing 5B)
- HSP90AB1 (heat shock protein 90 alpha family class B member 1)
- HSPA9 (heat shock protein family A (Hsp70) member 9)
- CSNK1A1 (casein kinase 1 alpha 1)
- VEGFA (vascular endothelial growth factor A)
- AKAP12 (A-kinase anchoring protein 12)
- KIF1B (kinesin family member 1B)
- GPRC5A (G protein-coupled receptor class C group 5 member A)
- RBM25 (RNA binding motif protein 25)
- KTN1 (kinectin 1)
- NPTN (neuroplastin)
- NOP58 (NOP58 ribonucleoprotein)
- ELOVL5 (ELOVL fatty acid elongase 5)
- RAB3GAP1 (RAB3 GTPase activating protein catalytic subunit 1)
- FMNL2 (formin like 2)
- KIF21A (kinesin family member 21A)
- EZR (ezrin)
- UBE2H (ubiquitin conjugating enzyme E2 H)
- TENT2 (terminal nucleotidyltransferase 2)
- RACK1 (receptor for activated C kinase 1)
- LRRFIP1 (LRR binding FLII interacting protein 1)
- KMT2C (lysine methyltransferase 2C)
- NEDD4L (NEDD4 like E3 ubiquitin protein ligase)
- WDR43 (WD repeat domain 43)
- UBA6 (ubiquitin like modifier activating enzyme 6)
- KIAA1217 (KIAA1217)
- AKAP13 (A-kinase anchoring protein 13)
- HUWE1 (HECT, UBA and WWE domain containing E3 ubiquitin protein ligase 1)
- PALM2AKAP2 (PALM2 and AKAP2 fusion)
- ARIH1 (ariadne RBR E3 ubiquitin protein ligase 1)
- ANKRD28 (ankyrin repeat domain 28)
- SIK3 (SIK family kinase 3)
- KCMF1 (potassium channel modulatory factor 1)
- DNAJB6 (DnaJ heat shock protein family (Hsp40) member B6)
- BIRC6 (baculoviral IAP repeat containing 6)
- ATP2B4 (ATPase plasma membrane Ca2+ transporting 4)
- YWHAG (tyrosine 3-monooxygenase/tryptophan 5-monooxygenase activation protein gamma)
- TAX1BP1 (Tax1 binding protein 1)
- LRRFIP2 (LRR binding FLII interacting protein 2)
- SAMD4B (sterile alpha motif domain containing 4B)
- HERC4 (HECT and RLD domain containing E3 ubiquitin protein ligase 4)
- RANBP2 (RAN binding protein 2)
- EPS8 (EGFR pathway substrate 8, signaling adaptor)
- CTBP2 (C-terminal binding protein 2)
- HILPDA (hypoxia inducible lipid droplet associated)
- TBC1D15 (TBC1 domain family member 15)
- AFF1 (ALF transcription elongation factor 1)
- EMP1 (epithelial membrane protein 1)
- TAF1D (TATA-box binding protein associated factor, RNA polymerase I subunit D)
- FHIP1A (FHF complex subunit HOOK interacting protein 1A)
- JMJD1C (jumonji domain containing 1C)
- DTNA (dystrobrevin alpha)
- MSN (moesin)
- NCKAP1 (NCK associated protein 1)
- NPM1 (nucleophosmin 1)
- BNIP3L (BCL2 interacting protein 3 like)
- PABPC1 (poly(A) binding protein cytoplasmic 1)
- GLS2 (glutaminase 2)
- VPS53 (VPS53 subunit of GARP complex)
- ATF6 (activating transcription factor 6)
- CHD1 (chromodomain helicase DNA binding protein 1)
- BOD1L1 (biorientation of chromosomes in cell division 1 like 1)
- PSMD1 (proteasome 26S subunit, non-ATPase 1)
- MIDEAS (mitotic deacetylase associated SANT domain protein)
- ZEB1 (zinc finger E-box binding homeobox 1)
- RPS6KC1 (ribosomal protein S6 kinase C1)
- CSPP1 (centrosome and spindle pole associated protein 1)
- MBOAT2 (membrane bound glycerophospholipid O-acyltransferase 2)
- SLTM (SAFB like transcription modulator)

Decreased expression (100):
PTGS2, NRG1, CYP1B1, FN1, GAPDH, HMGA2, ITGA1, PTMA, FTL, HSPA5, SQSTM1, HLA-B, VCL, TMSB10, S100A6, NAMPT, IFI27, HSP90B1, CANX, SYT1, SCD, TMSB4X, RAI14, TMEM156, GLIS3,
EXT1, TAS2R14, AHR, NCOA7, ACTG1, ETV1, EFNA5, ITGA2, KLHL5, PLIN2, IER3, LRMDA, ZBTB20, OSMR, SOX4, ZFP36L1, MAML2, AEBP2, TFPI2, ASPH, TXNRD1, HLA-A, STAT1, TPT1, RPS24,
RNF213, ERRFI1, SFTPA2, NTN4, ETV6, FTH1, FAM20C, RPL31, PARP14, TM4SF1, SLC5A3, VIM, PDE4D, IMMP2L, TENM4, DNAH5, HSPA6, PALLD, IFI6, RUNX2, TNS3, ARL6IP1, RPS21, IRAK3, UGDH,
CALU, PLEKHA5, AHRR, ARHGAP35, FAM114A1, SERPINE2, CENPF, NRP1, EXOC4, DDIT4, EREG, GNAS, RPL38, ARPC2, ARF1, SLC38A1, NUCKS1, RPS23, HMGA1, FNDC3B, NRIP1, CADM1, SMIM14, GLUL, SFRP1

Set: Bortezomib_SW 900
Bortezomib perturbation in SW 900 cell line (Tahoe Therapeutics)
